Lps-Induced Adrenal Sorted C576L6 GSE139134 1
Mus musculus, Enrichr library RNAseq Automatic GEO Signatures Mouse

Study: GSE139134
Set type: genes differentially expressed between conditions of a GEO RNA-seq study

Up-regulated or higher (249):
9930111J21Rik1, 9930111J21Rik2, Actb, Actg1, Actr3, Adamts4, Adar, Adgrf5, Aftph, Agpat5, AI607873, Akap12, Akr1b7, Akr1b8, Anxa2, Anxa6, Anxa7, Apol9a, Apol9b, Por, Art3, Birc3, Brix1, Casp4, Ccl2,
Ccn1, Cd274, Cd40, Cfb, Cflar, Ch25h, Chd7, Clic4, Cmpk2, Cmtr1, Cnn3, Crem, Csf1, Cxcl1, Cxcl10, Cxcl16, Cxcl2, Daxx, Ddx21, Ddx60, Dtx3l, Eif1a, Eif6, Emp1, Endod1,
Enpp4, Eprs1, Ercc1, Errfi1, Fermt2, Flnb, Fmnl2, Fndc3a, Gbp2, Gbp3, Gbp4, Gbp5, Gbp6, Gbp7, Gbp9, Gm10053, Gm5431, Gnb4, Gnl2, Gnl3, Gpr4, Grwd1, Gtpbp2, Gvin-ps2, Gvin-ps4,
Gvin1, Gvin2, H3f3b, Helz2, Herc6, Hif1a, Hmga1, Hmgcs1, Icam1, Icosl, Ifi203, Ifi203-ps, Ifi204, Ifi206, Ifi208, Ifi209, Ifi211, Ifi213, Ifi35, Ifi47, Ifih1, Ifit1, Ifit2, Ifit3, Ifit3b,
Ifitm3, Igf2bp2, Igtp, Iigp1, Iigp1c, Il4ra, Ipo5, Irf2, Irf5, Irf7, Irgm1, Irgm2, Isg15, Isg20, Itga5, Itgb3, Klf6, Lgals3bp, Lgals8, Lgals9, Litaf, Ly6m, Map1b, Map3k8, Mapk6,
Mitd1, Mlkl, Mndal, Msn, Mt1, Mt2, Mx2, Mybbp1a, Myh9, Nmi, Naa25, Nampt, Nfkbia, Nlrc5, Nop56, Nop58, Nt5c3, Nucleolin, Oas1a, Oas1g, Oasl1, Oasl2, Osmr, Pakap, Parp10,
Parp14, Parp9, Pde4b, Pdgfa, Pdlim5, Pdlim7, Pfkfb3, Phf11a, Phf11b, Phf11d, Pik3r1, Pim1, Plat, Plxna2, Pml, Pnp, Ppa1, Ppfibp1, Procr, Psmb8, Psme2, Ptp4a1, Ralb, Rars1, Rell1,
Rhoc, Rigi, Rmdn3, Rnd1, Rnf213, Robo4, RP24-560O24.2, Rrp12, Rsad2, Rtp4, S1pr1, Samd9l, Samhd1, Sbno2, Sdc4, Serpine1, Setdb2, Slc15a3, Slc25a22, Slc46a3, Slco3a1, Slfn2, Slfn3, Sod2, Xdh,
Sp100, Sp110, Sp140, Sppl2a, Srxn1, St3gal1, Stat1, Stat2, Steap4, Tap1, Tap2, Tapbp, Tasor2, Tbc1d1, Tbrg1, Tdrd7, Tgm2, Tgtp1, Tgtp2, Tifa, Timp1, Tlr2, Tlr3, Tm4sf1, Tma16,
Tmem252, Tnfaip3, Tnfrsf11b, Tnfrsf12a, Tnip1, Tor1aip2, Tor3a, Tpm4, Trafd1, Trex1, Trim12a, Trim30a, Trim30d, Tubb6, Ube2l6, Upp1, Usp18, Vcam1, Wdr43, Xaf1, Zbp1, Zfp697, Znfx1, Zup1

Down-regulated or lower (250):
2810025M15Rik, 4833420G17Rik, 6430548M08Rik, Add3, Adgre5, Adgrl4, Adora1, Alad, Als2cl, Anapc11, Anapc5, Appl2, Arhgef10, Arhgef15, Atg4a, AU021092, B4gat1, Bad, BC028528, Bcam, Bckdk, Bnip3l, Btnl9, Ca7, Cav1,
Cav2, Cavin2, Cbfa2t3, Cd300lg, Cd34, Cd81, Cdc14a, Cers4, Chst15, Chst2, Cirbp, Cldn15, Clec14a, Clec1a, Cln3, Cmtm8, Col4a3, Colgalt2, Coq8a, Crip2, Crispld1, Ctsa, Ctsd, Cuedc2, Cyb5r1,
Cyp4b1, Dcaf4, Dchs1, Decr2, Dele1, Deptor, Deup1, Dgkz, Dll4, Dnm3, Dock6, Dpysl2, Dusp3, Dysf, Eci2, Ednrb, Efna1, Egfl7, Ehd3, Emcn, Enpep, Eogt, Esm1, Etl4, Exoc3l,
Exoc3l2, Fam117b, Fam167b, Fam171a1, Fam3a, Fcgrt, Fkbp10, Fmnl3, Fosb, Fto, Gas6, Get1, Gle1, Glmp, Gmfg, Gna11, Gng11, Gngt2, Gpd1l, Gpihbp1, Grap, Gtf2i, Gusb, Hapln1, Hbp1,
Hdac10, Hexa, Hip1, Hmgb1, Hmgb3, Hoxa7, Hyal2, Ica1, Ift46, Igfbp5, Inpp4b, Inpp5b, Inpp5k, Elk3, Kdr, Klhl24, Kmt2c, Ldaf1, Ldb2, Leprot, Lims2, Lta4h, Ltbp4, Lxn, Lzts1,
Map1lc3b, Mapk3, Mbtps1, Mcc, Mcf2l, Mef2c, Mfge8, Mfng, Mknk2, Mmrn2, Mpv17, Mta3, Mtus1, Mxra8, Myct1, Myl12b, Myo18a, Myo1c, Myo6, Nceh1, Nde1, Ndrg3, Nedd4, Nfia, Nherf2,
Nosip, Npr2, Npr3, Nrp1, Nxpe4, Oaz2, Paqr7, Pbx1, Pcdh12, Pdcd4, Pde2a, Pdgfd, Pdia4, Pik3c2b, Pip5k1c, Plcg1, Plin3, Plscr4, Plvap, Pnkd, Pnpla6, Ppp1r16b, Prex1, Ptgs1, Ptprb,
Ptpru, Pxdn, Ramp2, Ramp3, Rasgrp3, Rbbp9, Rcn3, Rftn2, Rgs3, Rnf144a, Rnf167, Rnf181, Rogdi, Rpa1, S100a1, Scd2, Sdhaf4, Selenom, Selenop, Septin4, Sesn1, Sft2d2, Sgsm3, Sh3glb2, Sigirr,
Sirpa, Slc12a6, Slc25a19, Slc25a45, Slc29a1, Slc44a2, Slc50a1, Slc52a3, Slc6a6, Snapin, Snrk, Sorbs3, Spry1, Sptssa, Add1, Sspn, St6galnac3, Stard8, Stard9, Sult1a1, Sumo3, Tbc1d4, Tcim, Tcn2, Tcp11l2,
Tecpr1, Tek, Tgfbr2, Thsd1, Tie1, Tmed4, Tmem106b, Tmem109, Tmem204, Tmem26, Tmem43, Tmem59, Tns2, Tom1l2, Tor4a, Tpra1, Tspan15, Ttc5, Ushbp1, Vamp5, Xpc, Zfhx3, Zfp652, Zhx3, Zmynd8
